CRCGN012_HEPG2_24H:E07
Homo sapiens, Harmonizome dataset Carcinogenome Chemical Perturbation Carcinogenicity Signatures

kynurenic-acid 21.15 um perturbation at 24 h in HEPG2 (Carcinogenome)

Set type: small molecule perturbation
Association: gene-small molecule perturbation associations by differential expression of gene following small molecule perturbation
Measurement: gene expression by L1000 assay

Increased expression (180):
INPP4B, OXCT1, CSK, GNAI1, E2F2, BACE2, INSIG1, SLC25A13, CCNF, SNAP25, TIAM1, SYNE2, LOXL1, GATA3, MYLK, HSPA1A, CHMP6, PPARG, PARP1, P4HTM, VAV3, IKZF1, HDGFL3, EDN1, PRR15L,
RXYLT1, LPAR2, EPHA3, RPL39L, STK10, MAMLD1, CDKN2A, CDPF1, GPER1, KDM4D, ZPBP, KCNK1, PHKA1, SQOR, DYRK3, STX1A, CRISP2, LOC107985101, DYNLT3, IFNA13, MLLT11, PLAGL1, CBR1, CHN1, CYCS,
GNG11, DHDDS, NFATC4, TBC1D10C, PRB2, IL17RB, PRB4, VAT1, STIMATE, SLC6A16, TEX30, H2AB2, AGTR1, ANKRD7, ADH5, RPS6KA1, NINL, LOC100652777, ZCWPW1, CCNK, APBA1, MAP7, KIF17, ODF1, KANSL1L,
WDR4, DDX6, CNTNAP1, PHKG2, LRRN3, SMR3A, NUDT9, EVX1, SLC17A5, IGHMBP2, POLR2I, JAM2, SPIB, MOG, RBM15B, RASAL1, EHD3, DPPA4, HLA-DMA, GSTZ1, POLD4, CNTN6, NHLH1, KRTAP5-3, DDX10,
MSRA, ZNF280B, PXDNL, TTLL7, BATF, PRKAG2, SHBG, ASPHD1, CAVIN3, NEUROD2, GP6, SLC24A4, SHCBP1L, COQ8A, FHL5, RALGDS, GNAT3, VPREB3, NPIPB6, IRGC, DMTF1, HTN3, SYTL2, SLC6A13, AKAP4,
CATSPERG, PRM2, KCNH4, KCNMB4, MCF2, SIGLEC15, GUCY1A2, MROH7, RAB31, PRB3, PCDHGA8, AQP5, SPMAP2, CNNM2, NTM, H1-3, ZAP70, SLC25A31, FGF13, LCN2, INSL4, RBMXL2, NPY4R2, MS4A5, AKAP3,
INF2, EDIL3, PTPN18, BAG1, CNRIP1, MRPL17, CGRRF1, ANO1, EMCN, KCNC1, RASIP1, GP1BA, SMR3B, P2RX5, ACTL7A, PXMP2, ATP10A, NECTIN4, HSPB7, MAP7D3, PLSCR2, SH3BP1, MGLL, CYTL1, RHOBTB2,
NDST3, NOL10, CLDN18, FTCD, ZNF385D

Decreased expression (78):
TCTN1, LDHD, CCNB1, KDM3A, ARID5B, SLC35F2, ST6GALNAC2, NGRN, THAP11, ADI1, ZW10, CASP7, TATDN2, RFC2, TARBP1, HACD3, FBXL12, GTPBP8, CCNB2, YTHDF1, MCOLN1, HMG20B, PRPF4, KLHL21, CRELD2,
RNF167, PDLIM1, PCK2, ALDOC, MICALL1, CNDP2, DNAJA3, ITGB2, FKBP14, UBE3C, ENC1, ALDH7A1, PDIA5, DSG2, TCEAL4, CEBPB, ZDHHC6, CAB39, HSD17B11, SLC5A6, AREL1, PPOX, GNAS, LSM5, CHIC2,
KIF14, YME1L1, ACTL6A, SMG8, HSD17B10, POLR2K, IFNGR2, TM9SF3, ICE1, TSKU, USP39, FUT1, FCHO1, NFKBIA, USP6NL, CLPP, SPAG4, TNFAIP3, TMEM109, GDF15, B4GALT3, DUSP14, CANT1, WDR82, S100A9,
SENP2, KRT18, CDC42
